# CPC001 PC3 24H-cosmosiin-10.0

Organism: Homo sapiens
Source: Enrichr library LINCS L1000 Chem Pert
Set type: genes differentially expressed after treatment with a drug or compound
Resource: https://clue.io/

Up-regulated or higher (18):
CUL4B, DNMT1, HMGA2, TMEM230, SEC63, KLHL9, NCR1, NUP42, INTS9, LHFPL6, BAG3, DPT, SFRP1, HLA-DRA, KLHL26, HACL2, APMAP, CXCR4

Down-regulated or lower (21):
FOXG1 DCUN1D4 EPN1 ASGR2 ADCY2 KIF18B ARL4D PSMG1 HOXB8 ARFIP2 EPM2AIP1 HNRNPH3 BABAM2 ATXN7L1 AMDHD2 ATF1 DIPK2B ADRA1A CCND1 ABCC6 HFE
